# LACZ ALARIN

Organism: Homo sapiens
Source: Enrichr library LINCS L1000 Chem Pert Consensus Sigs
Set type: genes differentially expressed after treatment with a drug or compound
Resource: https://maayanlab.cloud/sigcom-lincs/#/Download

Up-regulated or higher (246):
AASDHPPT ABCA1 ABCD3 ACLY ACSL1 ACTR2 ADAM10 ADAT1 ADCY2 ADH1B AHR AKR1B1 AKR1C2 ALCAM ANGPT1 ANK2 ANOS1 ANPEP ANXA4 ANXA6 AP1S2 ARGLU1 ARHGAP29 ASPH AZGP1
BAG2 C2CD5 CAPG CASP2 CCL2 CCN5 CCNF CD164 CD300A CD36 CD79B CDC42SE1 CDCA4 CEP170 CHI3L2 COCH COL11A1 COL4A3 COLEC12 CRIP1 CRYBG1 CSTA CSTB CTNNB1 CTSB
CTSZ CYBA CYP1A2 DAPK1 DBI DBN1 DCBLD2 DCTN4 DDX21 DKK1 DKK4 DLX2 DNAJA3 DPYD DPYSL2 DPYSL3 DSG2 DSP DUT E2F2 ECHDC3 ECM2 EDNRA EIF5A ENC1
EPB41L4B EPHA3 ESRP1 EXPH5 F5 FABP7 FAP FKBP14 FLG FOXD1 FSTL1 FUCA1 FZD6 GATA2 GLIPR1 GLUD1 GREM1 GSAP HAMP HDGFL3 HMGB2 HNMT HOPX IARS2 IFI30
IFI35 IFITM1 IFITM2 IFITM3 IPO5 IRS1 KANK1 KLF2 KRT15 KRT5 LAMP5 LIPG LMNB1 LOX LOXL2 LPXN LTBP1 LYPLA1 MAFB MBD2 MCUB ME2 MEST MMP7 MN1
MOCOS MRPL23 MT1X MX2 MYBPC1 NADK NEBL NEK7 NELL1 NFE2L2 NOTCH2NLA NQO1 NR1D2 NR3C1 NUPR1 OAS1 OAS3 OPHN1 PBX3 PERP PFN2 PGAP2 PHKA1 PIP PLAAT4
PLCB3 PNMA2 POLI PPP1R3C PPP3R1 PROM1 PRRX1 PTX3 R3HDM4 RAB11FIP1 RAB25 RAB8A RAP2A RBBP8 RBM3 RCAN1 RCN1 RCN2 REV3L RGS10 RIPOR2 RNF128 RPP38 RPRD1A RRS1
S100A10 S100A8 SC5D SCD5 SCN3A SCPEP1 SDC1 SEC14L2 SEMA3C SERPINB5 SET SFN SFTPA2 SIM2 SIRT3 SLC25A24 SLN SNRNP25 SNX11 SORL1 SOX9 SP100 SP3 SPOCK1 SPRR1B
SPTBN1 SQOR STC2 STK26 STK39 SUCLG2 SYNE2 SYT1 TBL1XR1 TCEA1 TCTA TCTN1 TESC TIPARP TLK1 TMEM123 TMEM131L TMEM45A TMEM63A TNFAIP6 TNNC1 TOM1L1 TOX3 TPM2 TPSAB1
TPSB2 TRAF3IP2 TRAPPC8 TRIM2 TRPS1 TSPAN4 TSPYL5 TYRP1 UBE2E3 USP7 UST VAT1 VAV3 VSIG4 WIF1 WNT5A YWHAZ ZBTB20 ZIC1 ZMYND11 ZNF652

Down-regulated or lower (246):
DNAJC12 GALC TSC22D1 PBX1 NEO1 IL2RG CYTIP OSER1 ABCB1 COL4A5 MCAM TAX1BP3 CHST1 PCK1 CD58 HNRNPH2 SLC26A3 SLC25A46 ASS1 RGL1 PRKACB GPRC5B PELO DNAJC6 SPINK4
A2M TMEM176A EPS8L1 CLPX MMP10 MYRF LY75 TCN1 SPAG4 CEACAM1 NR1H2 AMMECR1 SYNGR2 TNFSF10 PPP1R16B CCND2 FABP6 FKBP4 STXBP6 CHAC1 ACE2 IDH3B COXFA4L2 KRT8 NUDT9
MBNL2 NSDHL ZMYND8 EGR1 MXRA5 KCNJ2 RNASE1 FABP1 MUC2 NCK1 MS4A3 SERPINB9 AGTR1 SERPINA1 LIMA1 KRT20 SERPINB3 ANO10 IFI27 EGR2 RGS5 NR4A1 P4HTM BCAM MAOA
PIR CKS2 MUC4 TRPA1 UGT2B15 CST7 AMACR SPRY1 RGS2 ARHGDIB FKBP11 MINK1 MCOLN1 CD320 EGR3 APOBEC3B CX3CL1 SELENOP CSTF2T CHEK2 DEFA4 MSRA MAST4 PJA1 ABCF1
KLK11 DUSP2 HSPA1A SGK1 MMP9 KLK6 CXCL6 TNFRSF21 CSF2RB NES ATF3 PLAT HSPA6 PWP1 NID1 INSR RNF167 RRBP1 PDZD2 LEF1 TTC23 RASIP1 XK SLC12A2 CHN2
B4GALT5 IL2RB ESF1 ATG4A PRSS12 SNRK SELENBP1 TSPAN12 TMPRSS4 CLEC2B EPHB2 SPON2 FCGBP PTGER4 RRAD CLC TIE1 RGCC TCEAL9 KLK10 HSPA2 HEPH PPP1R13B ADGRF5 KRT13
MUC16 GLA DUSP5 ACTN4 DERL2 DNM1L EMC3 ARMCX3 ALAS1 HTATIP2 NFE2 MEP1A SNCAIP AOC1 TM9SF3 SEMA3B MID1 JCHAIN CANT1 S100A12 LGALS4 ABCG1 DNAJB1 LAMA5 REG3A
EDNRB ARMCX6 BEX3 IGFBP2 TFF3 FASTKD5 MECOM CXCL8 YME1L1 PRUNE2 RXYLT1 PLPP2 ARAP3 MYLIP IL32 CYP2J2 SEMA4C STK17A CPM CLCA4 F3 RUNX3 COL18A1 GALNT3 DAXX
CLIC5 DUOX2 HSPH1 TMEM176B MGLL MAGED2 SLC2A3 CAMKK2 CLU FAM13A PLA2G4C PSMD10 CDH3 UGT2B17 CXCL1 OLFM4 GNA15 HLA-DQA1 NUP62 SLC27A2 DEFA5 RAB33A MUC5B C3 NPY1R
MSLN SERPINB4 TFF1 PRG2 TMBIM6 SPAG7 MAMLD1 BEX4 ABCG2 FGB XCL1 PNOC TGM2 OLFML2A UGT2B28 BCAP31 CSNK1E CLCA1 SETD5 GGH DEFA6
